Organism: Homo sapiens
Source: Enrichr library LINCS L1000 Chem Pert
Set type: genes differentially expressed after treatment with a drug or compound
Resource: https://clue.io/

Up-regulated or higher (143):
- HIGD1B (HIG1 hypoxia inducible domain family member 1B)
- H2AC11 (H2A clustered histone 11)
- CD44 (CD44 molecule (IN blood group))
- COLQ (collagen like tail subunit of asymmetric acetylcholinesterase)
- FMO5 (flavin containing dimethylaniline monoxygenase 5)
- AKAP13 (A-kinase anchoring protein 13)
- IL27RA (interleukin 27 receptor subunit alpha)
- PAX4 (paired box 4)
- CCND1 (cyclin D1)
- PRCP (prolylcarboxypeptidase)
- SYTL2 (synaptotagmin like 2)
- NPAS2 (neuronal PAS domain protein 2)
- HIGD2A (HIG1 hypoxia inducible domain family member 2A)
- BTF3P11 (basic transcription factor 3 pseudogene 11)
- HSPA1L (heat shock protein family A (Hsp70) member 1 like)
- HSPH1 (heat shock protein family H (Hsp110) member 1)
- LHFPL6 (LHFPL tetraspan subfamily member 6)
- HACL2 (2-hydroxyacyl-CoA lyase 2)
- DTL (denticleless E3 ubiquitin protein ligase adapter)
- NCR1 (natural cytotoxicity triggering receptor 1)
- IGSF3 (immunoglobulin superfamily member 3)
- DECR2 (2,4-dienoyl-CoA reductase 2)
- NPTN (neuroplastin)
- SLC27A3 (solute carrier family 27 member 3)
- PPFIBP2 (PPFIB scaffold protein 2)
- NUDT21 (nudix hydrolase 21)
- POLR2I (RNA polymerase II subunit I)
- CNMD (chondromodulin)
- ZNF586 (zinc finger protein 586)
- NEU2 (neuraminidase 2)
- NPM1 (nucleophosmin 1)
- CEP104 (centrosomal protein 104)
- NR0B2 (nuclear receptor subfamily 0 group B member 2)
- MRPL15 (mitochondrial ribosomal protein L15)
- ISYNA1 (inositol-3-phosphate synthase 1)
- PPIA (peptidylprolyl isomerase A)
- HDC (histidine decarboxylase)
- DNAJC6 (DnaJ heat shock protein family (Hsp40) member C6)
- OGT (O-linked N-acetylglucosamine (GlcNAc) transferase)
- AFF1 (ALF transcription elongation factor 1)
- PTPRO (protein tyrosine phosphatase receptor type O)
- ADGRB1 (adhesion G protein-coupled receptor B1)
- PHKB (phosphorylase kinase regulatory subunit beta)
- HLTF (helicase like transcription factor)
- LDB1 (LIM domain binding 1)
- PSIP1 (PC4 and SRSF1 interacting protein 1)
- ELF5 (E74 like ETS transcription factor 5)
- MELK (maternal embryonic leucine zipper kinase)
- CCDC91 (coiled-coil domain containing 91)
- BRD3OS (BRD3 opposite strand)
- TCF3 (transcription factor 3)
- ATP6V0A1 (ATPase H+ transporting V0 subunit a1)
- RAB2A (RAB2A, member RAS oncogene family)
- PPP1R12B (protein phosphatase 1 regulatory subunit 12B)
- ITGA7 (integrin subunit alpha 7)
- KCND2 (potassium voltage-gated channel subfamily D member 2)
- COX7B (cytochrome c oxidase subunit 7B)
- ZNF83 (zinc finger protein 83)
- IFI44L (interferon induced protein 44 like)
- TCP11L1 (t-complex 11 like 1)
- AASS (aminoadipate-semialdehyde synthase)
- PRNP (prion protein (Kanno blood group))
- PIH1D1 (PIH1 domain containing 1)
- PTPRJ (protein tyrosine phosphatase receptor type J)
- CLEC16A (C-type lectin domain containing 16A)
- CHD8 (chromodomain helicase DNA binding protein 8)
- KCNN4 (potassium calcium-activated channel subfamily N member 4)
- COCH (cochlin)
- HEMK1 (HemK methyltransferase 1, mitochondrial release factors N(5)-glutamine)
- CCDC59 (coiled-coil domain containing 59)
- ATXN10 (ataxin 10)
- LOC100508797
- ARSD (arylsulfatase D)
- PTK2B (protein tyrosine kinase 2 beta)
- IL16 (interleukin 16)
- MARS1 (methionyl-tRNA synthetase 1)
- OR1D2 (olfactory receptor family 1 subfamily D member 2)
- DCAF11 (DDB1 and CUL4 associated factor 11)
- C6orf62 (chromosome 6 open reading frame 62)
- FOSL1 (FOS like 1, AP-1 transcription factor subunit)
- HOMER2 (homer scaffold protein 2)
- IER3IP1 (immediate early response 3 interacting protein 1)
- PGGT1B (protein geranylgeranyltransferase type I subunit beta)
- IL17RC (interleukin 17 receptor C)
- MAP4K1 (mitogen-activated protein kinase kinase kinase kinase 1)
- ADD3 (adducin 3)
- PTMA (prothymosin alpha)
- BAHD1 (bromo adjacent homology domain containing 1)
- MGRN1 (mahogunin ring finger 1)
- CBLL1 (Cbl proto-oncogene like 1)
- FASTKD1 (FASTK mitochondrial RNA regulator 1)
- CENPS (centromere protein S)
- KCND3 (potassium voltage-gated channel subfamily D member 3)
- HLF (HLF transcription factor, PAR bZIP family member)
- MRM1 (mitochondrial rRNA methyltransferase 1)
- FOXC2 (forkhead box C2)
- DDX47 (DEAD-box helicase 47)
- TBC1D1 (TBC1 domain family member 1)
- CDC14A (cell division cycle 14A)
- LOX (lysyl oxidase)
- KCNJ12 (potassium inwardly rectifying channel subfamily J member 12)
- ZNF821 (zinc finger protein 821)
- CNOT3 (CCR4-NOT transcription complex subunit 3)
- ITGB5 (integrin subunit beta 5)
- DICER1 (dicer 1, ribonuclease III)
- ZNF512B (zinc finger protein 512B)
- HNF4G (hepatocyte nuclear factor 4 gamma)
- EHD2 (EH domain containing 2)
- TGFB2 (transforming growth factor beta 2)
- DIMT1 (DIM1 rRNA methyltransferase and ribosome maturation factor)
- CCND2 (cyclin D2)
- BAIAP2 (BAR/IMD domain containing adaptor protein 2)
- C11orf71 (chromosome 11 open reading frame 71)
- ANK1 (ankyrin 1)
- GRK4 (G protein-coupled receptor kinase 4)
- UBE2A (ubiquitin conjugating enzyme E2 A)
- ALG8 (ALG8 alpha-1,3-glucosyltransferase)
- HUS1 (HUS1 checkpoint clamp component)
- PTGDR (prostaglandin D2 receptor)
- RARB (retinoic acid receptor beta)
- APOOL (apolipoprotein O like)
- LAP3 (leucine aminopeptidase 3)
- NR0B1 (nuclear receptor subfamily 0 group B member 1)
- IKZF1 (IKAROS family zinc finger 1)
- DYSF (dysferlin)
- NR2F6 (nuclear receptor subfamily 2 group F member 6)
- GAPDH (glyceraldehyde-3-phosphate dehydrogenase)
- ATP6V0E1 (ATPase H+ transporting V0 subunit e1)
- PROM1 (prominin 1)
- CUL9 (cullin 9)
- ARHGAP19 (Rho GTPase activating protein 19)
- GPR22 (G protein-coupled receptor 22)
- PHGDH (phosphoglycerate dehydrogenase)
- NPY (neuropeptide Y)
- UTP14A (UTP14A small subunit processome component)
- BCAR3 (BCAR3 adaptor protein, NSP family member)
- KLK5 (kallikrein related peptidase 5)
- TCOF1 (treacle ribosome biogenesis factor 1)
- ACTL7A (actin like 7A)
- KDM5B (lysine demethylase 5B)
- INTS9 (integrator complex subunit 9)
- ARHGAP35 (Rho GTPase activating protein 35)
- MAPRE3 (microtubule associated protein RP/EB family member 3)

Down-regulated or lower (57):
- AFM (afamin)
- ARHGAP33 (Rho GTPase activating protein 33)
- ARMH3 (armadillo like helical domain containing 3)
- ATP5PD (ATP synthase peripheral stalk subunit d)
- ATXN7L1 (ataxin 7 like 1)
- B4GALT3 (beta-1,4-galactosyltransferase 3)
- BCAT1 (branched chain amino acid transaminase 1)
- BNC1 (basonuclin zinc finger protein 1)
- CA7 (carbonic anhydrase 7)
- CARMIL1 (capping protein regulator and myosin 1 linker 1)
- CASP2 (caspase 2)
- CCDC15 (coiled-coil domain containing 15)
- CCL5 (C-C motif chemokine ligand 5)
- CHEK2 (checkpoint kinase 2)
- CLEC7A (C-type lectin domain containing 7A)
- CMA1 (chymase 1)
- COBLL1 (cordon-bleu WH2 repeat protein like 1)
- CREBZF (CREB/ATF bZIP transcription factor)
- CRX (cone-rod homeobox)
- CSTF1 (cleavage stimulation factor subunit 1)
- CTNND1 (catenin delta 1)
- CUL4B (cullin 4B)
- CUL5 (cullin 5)
- CYP1A1 (cytochrome P450 family 1 subfamily A member 1)
- DAG1 (dystroglycan 1)
- DLD (dihydrolipoamide dehydrogenase)
- EBP (EBP cholestenol delta-isomerase)
- EHMT1 (euchromatic histone lysine methyltransferase 1)
- FAM114A2 (family with sequence similarity 114 member A2)
- FCMR (Fc mu receptor)
- FOS (Fos proto-oncogene, AP-1 transcription factor subunit)
- GABRA4 (gamma-aminobutyric acid type A receptor subunit alpha4)
- HBB (hemoglobin subunit beta)
- HOOK1 (hook microtubule tethering protein 1)
- HSPA1A (heat shock protein family A (Hsp70) member 1A)
- IARS2 (isoleucyl-tRNA synthetase 2, mitochondrial)
- KCNN2 (potassium calcium-activated channel subfamily N member 2)
- LDAH (lipid droplet associated hydrolase)
- MAU2 (MAU2 sister chromatid cohesion factor)
- MTCL1 (microtubule crosslinking factor 1)
- NDUFS3 (NADH:ubiquinone oxidoreductase core subunit S3)
- NPRL3 (NPR3 like, GATOR1 complex subunit)
- NRXN2 (neurexin 2)
- OXA1L (OXA1L mitochondrial inner membrane insertase)
- PEBP1 (phosphatidylethanolamine binding protein 1)
- POP4 (POP4 ribonuclease P/MRP subunit)
- POU4F2 (POU class 4 homeobox 2)
- POU4F3 (POU class 4 homeobox 3)
- PTK2 (protein tyrosine kinase 2)
- RPL23AP7 (ribosomal protein L23a pseudogene 7)
- SCP2 (sterol carrier protein 2)
- SESN1 (sestrin 1)
- SLC35F2 (solute carrier family 35 member F2)
- SOX11 (SRY-box transcription factor 11)
- SPDEF (SAM pointed domain containing ETS transcription factor)
- TBP (TATA-box binding protein)
- TNFRSF4 (TNF receptor superfamily member 4)

Gene list: CPC010 A375 6H-k784-3188-10.0
